# CRCGN008_HEPG2_24H:G23

Organism: Homo sapiens
Source: Harmonizome dataset Carcinogenome Chemical Perturbation Carcinogenicity Signatures
Set type: small molecule perturbation
Association: gene-small molecule perturbation associations by differential expression of gene following small molecule perturbation
Measurement: gene expression by L1000 assay

c.i. acid orange 10 2.51 um perturbation at 24 h in HEPG2 (Carcinogenome)

Increased expression (34):
EVL, IKBKE, CHMP6, CCNA1, ALDOC, NUDT9, STIMATE, ABCC5, PPARG, EGF, NOL3, GPER1, SFTPB, GSTZ1, LPAR2, VGLL4, SSBP2, GNA15, NSDHL, CCNF, BZW2, ADH5, UBFD1, SPTAN1, PTK2,
NIBAN1, MAPKAPK5, COPS4, GATA2, C1S, TXNL4B, NUCB2, SLC75A1, CEP57

Decreased expression (31):
TLCD3A, NT5DC2, HERPUD1, FASTKD5, LOC124907782, LDHD, ZDHHC6, ACAA1, CDC20, MAPK13, GLOD4, PRPF4, HDAC2, OXA1L, CASP7, TOR1A, RHOB, MAP7, CCP110, RBM6, PDZD2, NR2F6, LRPAP1, TM9SF2, SLC25A28,
SLC31A2, MICAL3, DNAJB6, TOP6BL, PAIP2B, NVL
